Organism: Homo sapiens
Source: Harmonizome dataset Tahoe Therapeutics Tahoe 100M Perturbation Atlas
Set type: drug perturbation
Association: gene-drug perturbation associations by differential expression of gene following drug perturbation
Measurement: gene expression by RNA-seq

Increased expression (100):
SPARC, VIM, MT2A, AHNAK, KCNMA1, HSP90AB1, NDRG1, TMSB10, LDHA, HSP90B1, HNRNPA2B1, SQSTM1, AKAP12, HSP90AA1, PTMA, TRIO, RHOBTB3, RPS3, NAV2, FTL, HDAC9, STC1, FNDC3B, RPL37A, HNRNPH1,
NAP1L1, ABCA1, RPS8, SERPINE1, TPT1, EEF2, MYH9, B2M, PALM2AKAP2, LMNA, CALR, CSTB, GAPDH, SPTBN1, ENO1, SOX9, GBE1, PABPC1, RPL12, RPLP2, PCBP2, RPS6, UBC, MDM2, S100A6,
S100A10, FLNA, HSPA5, RACK1, CALM1, HIVEP2, RPL23, NPM1, RPS12, RPL26, TPM4, ACTG1, PRRC2C, FLNB, IFITM3, EIF1, ITGB1, MBNL2, FAM107B, RND3, RPL36, FOSL1, SFTPA2, RPL28, RPL35A,
BNIP3L, RPS27A, PKM, ARHGEF10, APP, MYL6, RPL31, OGA, RPLP1, TPM3, RPS19, DSCAM, NIBAN2, ZFP36L1, SEPTIN9, SH3BP5, BHLHE40, SLC25A37, SCD, HLA-E, GOLGA4, RPS13, EIF4A1, ATP13A3, RPL19

Decreased expression (100):
- IGFBP3 (insulin like growth factor binding protein 3)
- FN1 (fibronectin 1)
- ADAMTS6 (ADAM metallopeptidase with thrombospondin type 1 motif 6)
- KCNQ5 (potassium voltage-gated channel subfamily Q member 5)
- ABI3BP (ABI family member 3 binding protein)
- COL5A1 (collagen type V alpha 1 chain)
- CACNA2D3 (calcium voltage-gated channel auxiliary subunit alpha2delta 3)
- ZC3HAV1 (zinc finger CCCH-type containing, antiviral 1)
- COL8A1 (collagen type VIII alpha 1 chain)
- LOX (lysyl oxidase)
- MAP1B (microtubule associated protein 1B)
- SAMD9 (sterile alpha motif domain containing 9)
- PODXL (podocalyxin like)
- RSAD2 (radical S-adenosyl methionine domain containing 2)
- SUCNR1 (succinate receptor 1)
- PRSS23 (serine protease 23)
- DCBLD2 (discoidin, CUB and LCCL domain containing 2)
- SEMA5A (semaphorin 5A)
- NAV1 (neuron navigator 1)
- CDH13 (cadherin 13)
- DCLK2 (doublecortin like kinase 2)
- IFIT2 (interferon induced protein with tetratricopeptide repeats 2)
- RIGI (RNA sensor RIG-I)
- RPS6KC1 (ribosomal protein S6 kinase C1)
- THBS2 (thrombospondin 2)
- SORBS2 (sorbin and SH3 domain containing 2)
- COL5A2 (collagen type V alpha 2 chain)
- OASL (2'-5'-oligoadenylate synthetase like)
- FLT1 (fms related receptor tyrosine kinase 1)
- PLXNA2 (plexin A2)
- PLAT (plasminogen activator, tissue type)
- MAP4K4 (mitogen-activated protein kinase kinase kinase kinase 4)
- IFIT3 (interferon induced protein with tetratricopeptide repeats 3)
- IL7R (interleukin 7 receptor)
- SLC38A1 (solute carrier family 38 member 1)
- MEIS2 (Meis homeobox 2)
- VEGFC (vascular endothelial growth factor C)
- CYTH3 (cytohesin 3)
- MX2 (MX dynamin like GTPase 2)
- PDE4D (phosphodiesterase 4D)
- JAZF1 (JAZF zinc finger 1)
- DDX60 (DExD/H-box helicase 60)
- TFPI (tissue factor pathway inhibitor)
- WARS1 (tryptophanyl-tRNA synthetase 1)
- PCDH7 (protocadherin 7)
- FNDC3A (fibronectin type III domain containing 3A)
- SRPK2 (SRSF protein kinase 2)
- IFIT1 (interferon induced protein with tetratricopeptide repeats 1)
- TNS3 (tensin 3)
- COL1A2 (collagen type I alpha 2 chain)
- CUX1 (cut like homeobox 1)
- COL1A1 (collagen type I alpha 1 chain)
- SLC39A11 (solute carrier family 39 member 11)
- HIVEP3 (HIVEP zinc finger 3)
- LRRC17 (leucine rich repeat containing 17)
- ZNF217 (zinc finger protein 217)
- DIRAS3 (DIRAS family GTPase 3)
- MED13L (mediator complex subunit 13L)
- DGKG (diacylglycerol kinase gamma)
- KRT81 (keratin 81)
- FGF13 (fibroblast growth factor 13)
- FMN2 (formin 2)
- GLIS3 (GLIS family zinc finger 3)
- ZBTB20 (zinc finger and BTB domain containing 20)
- CDC42EP3 (CDC42 effector protein 3)
- SLC5A3 (solute carrier family 5 member 3)
- LDLRAD4 (low density lipoprotein receptor class A domain containing 4)
- LY6E (lymphocyte antigen 6 family member E)
- SPAG9 (sperm associated antigen 9)
- COL4A2 (collagen type IV alpha 2 chain)
- ITGA2 (integrin subunit alpha 2)
- SH3KBP1 (SH3 domain containing kinase binding protein 1)
- RAI14 (retinoic acid induced 14)
- DKK1 (dickkopf Wnt signaling pathway inhibitor 1)
- TENT5A (terminal nucleotidyltransferase 5A)
- TEAD1 (TEA domain transcription factor 1)
- CEP112 (centrosomal protein 112)
- IGFBP6 (insulin like growth factor binding protein 6)
- TRABD2B (TraB domain containing 2B)
- OAS2 (2'-5'-oligoadenylate synthetase 2)
- SLCO1B3-SLCO1B7 (SLCO1B3-SLCO1B7 readthrough)
- LAMB1 (laminin subunit beta 1)
- AOPEP (aminopeptidase O (putative))
- NPR2 (natriuretic peptide receptor 2)
- ITGA5 (integrin subunit alpha 5)
- MRPS6 (mitochondrial ribosomal protein S6)
- RAD51B (RAD51 paralog B)
- CKAP4 (cytoskeleton associated protein 4)
- VTI1A (vesicle transport through interaction with t-SNAREs 1A)
- TUBB (tubulin beta class I)
- IMMP2L (inner mitochondrial membrane peptidase subunit 2)
- UGGT2 (UDP-glucose glycoprotein glucosyltransferase 2)
- PMAIP1 (phorbol-12-myristate-13-acetate-induced protein 1)
- PARD3 (par-3 family cell polarity regulator)
- HLCS (holocarboxylase synthetase)
- PDIA3 (protein disulfide isomerase family A member 3)
- PLCB4 (phospholipase C beta 4)
- TPM1 (tropomyosin 1)
- BMPR2 (bone morphogenetic protein receptor type 2)
- IL1RAPL1 (interleukin 1 receptor accessory protein like 1)

Gene set: LJI308_A-172
LJI308 perturbation in A-172 cell line (Tahoe Therapeutics)
